Gene set: Bacterial Infection C0004623 mouse GSE6435 sample 133
Species: Mus musculus
Database: Enrichr library Disease Perturbations from GEO
Study: GSE6435
Set type: genes differentially expressed in disease samples or models against controls
Resource: http://www.ncbi.nlm.nih.gov/geo/

Up-regulated or higher (342):
0610009L18Rik, 1110002E22Rik, 1500002I01Rik, 1500005C15Rik, 1700008N17Rik, 1700021F02Rik, 1700025L06Rik, 1810009J06Rik, 2010002M09Rik, 2010007E15Rik, 2300009A05Rik, 2310004O12Rik, 2510017J16Rik, 2610203C22Rik, 5430439M09Rik, Aar2, Abraxas2, Acbd3, Acoxl, Acsl1, Adamdec1, Adamts3, Aip, Alb, Anks6,
Aoah, Apoa4, Arap1, Arg1, Arg2, Arl8a, Armcx3, Arpc1a, Arpc5, Arpp19, Atad3a, Atf2, Atg10, Atp9a, AW551984, B2m, BC117090, Bccip, Bcl2a1a, Birc3, Bloc1s5, Bnip3, Brd4, Cpb2, Cby1,
Ccdc30, Ccl12, Ccng2, Ccrl2, Cd52, Cd55, Cd79b, Cdh16, Cdk2, Cdk3, Cebpzos, Cela3b, Cep170, Cfb, Chd9, Chst8, Clps, Cmss1, Cmtm2b, Cntn1, Col14a1, Col16a1, Col1a2, Copz1, Crb3,
Cryzl1, Csnk1a1, Ctr9, Ctsz, Cxcl10, D630024D03Rik, Dema1, Diablo, Dis3l2, Dmgdh, Dmxl1, Dnase1l2, Dram2, Drap1, Ears2, Edf1, Eeig2, Ehhadh, Eif2b3, Ell2, Epgn, Ephx1, Epsti1, Exosc4, Fabp2,
Fabp5, Fabp6, Fam135a, Fam20b, Fam234a, Fam53c, Fancg, Fbxl15, Fbxo38, Fbxw11, Fcgr1, Fcgr2b, Ffar4, Fgb, Fgf1, Fgf9, Fgfbp1, Fgl2, Fndc3a, Folr1, Frmd6, Fth1, Rufy3, Fzd3, Gabra6,
Gamt, Garin5a, Gatd3a, Gba1, Gfpt1, Gid8, Gjc1, Glipr2, Glrx, Glt8d1, Gng12, Gpt2, Gtf2a2, Hagh, Haus8, Hbb-b1, Herpud2, Hibadh, Hif1a, Hmox1, Hmox2, Hrnr, Hspe1, Idh3g, Idnk,
Ifi204, Ifit1, Ifit1bl2, Ifit2, Ift70b, Il18bp, Il1rn, Insig2, Irf1, Irf7, Irf9, Itm2b, Kantr, Kdm4c, Kif1b, Krt32, Krtap22-2, Krtap6-5, Krtcap2, Lefty1, Lgals9, Limk2, Lipc, Lipk, Lmo7,
LOC668661, Lox, Lpar6, Ly6a, Ly86, Maea, Map2k1, Mapda, Mapk12, Mapkap1, Marchf6, Marco, Mettl17, Mettl26, Mlst8, Mmp9, Mocs3, Morc3, Mov10, Mreg, Mrps30, Ms4a4d, Ms4a6b, Mtf1, Mtm1,
Mtmr14, Mul1, Mxd1, Myf6, Myl1, Myo9a, Myot, Naa10, Naa25, Nat8l, Ncbp2as2, Ndufb11b, Nelfb, Nid2, Nmt2, Npc2, Nr1h3, Nr2f6, Nrp2, Nsg1, Nsmce3, Optn, Osgepl1, OTTMUSG00000010754, Pcgf1,
Pdcd11, Pdia3, Pdk3, Pdp1, Pdzd4, Peli1, Phactr4, Pim1, Pitpnb, Pla2g7, Plac8, Plekha4, Plpp7, Poc1a, Polr2e, Ppp1r10, Ppp2ca, Ppp2r3a, Prdx1, Prdx5, Prok2, Psmb5, Pycr2, Rab22a, Rac2,
Rad23b, Rassf3, Rdh11, Rflnb, Rilpl2, Rnf128, Rnf135, Rnf149, Rnf25, RP23-233B9.8, Rras, Rrbp1, Rsad2, Saa3, Samsn1, Scand1, Scgb1c1, Scrn3, Sdcbp2, Secisbp2, Secisbp2l, Selenow, Septin1, Serp1, Serpina1d,
Serpinb2, Serpinb8, Serpinf1, Sftpc, Sgce, Sh3bp2, Shisa6, Slc2a1, Slc38a5, Slc5a6, Slc7a2, Sln, Slpi, Smarcd3, Smim11, Snx10, Sod2, Sorbs2, Sort1, Speer4a1, Spmap1, Stat2, Stk11ip, Supt6, Svep1,
Tamalin, Tank, Taok1, Tapbp, Tcea1, Tcf19, Tdrd7, Tedc2, Tektip1, Tepsin, Tinagl1, Tm6sf2, Tmem168, Tmem176b, Tmem45a, Tmem9, Tmprss11a, Tnfrsf1b, Tpi1, Tril, Trip13, Trip6, Tspan17, Ttc19, Ttr,
Ube2j1, Ube2j2, Uck2, Unk, Uqcr10, Usp18, Wdr26, Whr1, Xpa, Xrcc5, Zbed4, Zdhhc16, Zfp101, Zfp87, Zic3, Zpr1, Zup1

Down-regulated or lower (258):
1700007J10Rik, 1700008N11Rik, 1700020N18Rik, 1700025G04Rik, 1810041H14Rik, 2010001K21Rik, 2310029O18Rik, 2310043M15Rik, 2310068J16Rik, 2510010K19Rik, 2700018L05Rik, 2900001A22Rik, 2900001G08Rik, 3300002A11Rik, 3300002P09Rik, 4732440D04Rik, 6430411K18Rik, 9530053P14Rik, A430091L06Rik, Abat, Actn4, Akr1c18, Anln, Anxa1, Ap1s3,
Arhgap11a, Armc12, Arpin, Arrb1, Asf1b, Atp9b, AY761184, Basp1, BC008163, Bcas3, Bin1, Bop1, Brd7, Brwd1, Btbd19, Bub1, Camk2g, Capza3, Cav2, Ccdc32, Ccdc7b, Ccl24, Ccnb1, Ccnd1, Cdca5,
Cdk2ap2, Cdk6, Cdkn2c, Cenpc1, Cep85, Cers5, Cetn1, Chek1, Chil4, Chmp1b2, Ckap2l, Ckb, Clasrp, Clcn3, Clmb, Col18a1, Colec12, Cpsf1, Csrp3, Ctsll3, Cxcl17, Cyb5rl, Cyp4f18, Dab2, Dbr1,
Dlst, Drc4, Dsn1, Dus1l, Dusp19, Ebna1bp2, Ecscr, Eef2, Efhc1, Egflam, Eif4g3, Eif5a, Elp3, Eqtn, Erich3, Espl1, Espn, F13b, F3, Fam110b, Fstl1, Gart, Gask1b, Gemin4, Golt1a,
Golt1b, Gpd1l, Gpr137b, H1f9, Hexa, Hmgb1, Hnrnpr, Icam2, Ifi27l2b, Igfals, Il27ra, Impdh2, Incenp, Josd1, Kdm2a, Kif23, Klc4, Klhdc3, Klhl23, Knl1, Kptn, Krt71, Lig1, Lmf2, Lmna,
LOC67527, Lpl, Lypla1, Lztr1, Mad2l1, Map2k2, Map7d1, Mastl, Matcap2, Mcm4, Mcm7, Me2, Mef2c, Mgst3, Minpp1, Mis18a, Mlip, Mphosph10, Mrm3, Msrb2, Mthfd2l, Myh11, Myo1c, Nans, Ncapd2,
Neat1, Neurog3, Ngp, Nhp2, Nras, Nuak2, Nup155, Nup93, Ogdh, Olfm1, P2ry6, Pals2, Parp1, Patj, Pclaf, Pcna, Pir, Plaur, Plb1, Plekhf1, Poll, Pphln1, Ppp1r13l, Prorp, Proz,
Prpf4, Prph, Prss32, Ptpn4, Ptpre, Pygo2, Qpctl, Rad21, Rai14, Rbm19, Rbm34, Rbm3os, Rcbtb2, Rcc1, Rfc3, Rnaseh2c, Rnf113a2, Robo2, Rpf2, Rpl3, Rps6ka1, Rrm1, Rrm2, Rwdd3, S100a4,
Samd4, Sdhaf3, Sec22b, Serpinb6a, Sft2d2, SIP1, Ski, Slc1a5, Slc25a13, Slc25a44, Slc26a10, Slc29a1, Slc35a4, Slc3a1, Slc51b, Smc4, Snx9, Spock1, Add1, Stfa3, Stmn1, Sult1b1, Syngr1, Tagln2, Tbc1d1,
Tbc1d22bos, Tekt5, Telo2, Tfrc, Tgoln1, Them7, Tmem109, Tmx4, Tnfrsf1a, Toe1, Tom1l1, Tpx2, Trmt5, Trp53rkb, Trrap, Trub1, Ttbk2, Tti1, Tuba4a, Tubb5, Tubb6, Tubgcp2, Ube2c, Vezf1, Vim,
Vpreb3, Xpo6, Ybey, Yrdc, Zfp169, Zfp846, Zfp871, Zyx
